# CPC012 NEU 24H-BRD-K56196992-10.0

Organism: Homo sapiens
Source: Enrichr library LINCS L1000 Chem Pert
Set type: genes differentially expressed after treatment with a drug or compound
Resource: https://clue.io/

Up-regulated or higher (100):
ACAA2 ADAMTS8 ADCYAP1 AKAP13 AKAP6 ALDH3B1 ALOX5AP AMDHD2 ARHGEF3 ARSD ASPN ATF7IP AURKA BBIP1 BCAR3 BECN1 BIN3 BMAL1 BMERB1 CACNA1G CAPN10 CCDC144A CCL11 CD24 CD40
CDADC1 CDC14B CFH CLCNKB COPZ1 CRELD2 CS CSAD CTBP2 CTRB2 DAG1 DDX3X DEPTOR DLEC1 DNAAF2 DPF2 DPM2 DPYD DPYSL4 EDA2R EYA2 FNDC4 FOXF1 GAPDH GOLPH3
H3C8 HESX1 HNRNPA3 IFT81 IL22RA1 INPP5B ITGA2 ITGA2B ITSN2 KCNJ16 KRT5 KRTAP9-9 KSR1 LARP1 LGALS4 MAPKBP1 MEAK7 MLNR MOG MVB12B NABP1 NR0B1 NR0B2 NRSN2 NRTN
NSUN6 NTRK2 NUDT2 P2RY13 PECR PKLR PMS2P3 POLB POLG2 PPP2R5B PROS1 PTGES RASA3 TBC1D1 TCF12 TCP10L3 TM4SF1 TNFRSF11B TNK2 WNT7A WSB1 WSB2 XK ZNF821 ZNF83

Down-regulated or lower (69):
FBXW7, DCAF6, HDGFL3, AMOT, DNAH9, CDK2, CNOT6, ACTB, AKR1A1, DNAJC9, RPL39L, FKBP14, CSGALNACT2, CSTF1, ZMYM2, PIK3R3, GRIA3, ASGR2, FHL1, ESS2, C6orf62, ADAMTS6, CYB561D2, NHLRC2, PTPRC,
CLIC4, TMEM259, AFM, APOC4, EEA1, CD320, SLC2A6, CRYZ, HNRNPL, NOTCH2, FNDC11, CAMK2B, CCDC87, CNTNAP1, CALML5, ATG13, BRCA2, AKR1C1, PACSIN3, HADHB, SENP6, NREP, DDR1, CRK, FGFR2,
RAB27A, ENPP4, CDC25A, EVL, CYP1A1, FAM163A, ELAC2, CALM1, ESRRA, SRC, GFPT1, API5, POU2F1, HSP90B1, CACYBP, CCDC170, ADAM28, SKIC2, COPB2
